Perturbed factor: ETS1 (DataSet_03_074)
Species: Homo sapiens
Database: KnockTF
Method: differential expression after knockdown or knockout of a transcription factor or cofactor; direction is not given

Most changed genes, in the source's order (500):
CPA4, FOS, KRTAP1-5, SLC16A6, SERPINB7, HAS2, CYP2S1, GALNT5, PDIA3, MIR548M, SNORA31, SNORA20, EGR1, ARRDC4, SLITRK6, CEMIP, RELN, FOSB, PLPPR4, ARRB1, LRRN3, ENPP1, TNFRSF11B, ORMDL2, LPCAT2,
ETS1, MMP10, TNFSF4, IFI27, ARHGAP29, SNORD91B, HOMER1, AREG, TRIM55, NDUFAB1, FAM180A, CA8, HERC6, MEST, CNN1, COL10A1, ENDOD1, DDX60, STING1, SFRP1, POMK, SEMA6A, C6orf62, TNFAIP3, MIR4324,
NR4A2, PRSS12, PLPP3, IFI44, CXCL10, SNORA2A, PARP14, BMPER, SNORD62B, MIR622, SERPINB10, CDK17, L1CAM, SNHG8, SYT16, NIPAL3, AEBP1, SNORA23, LCE2A, NQO1, RNU11, STAU1, KYNU, LRRTM2, SNORD114-10,
PGM5P2, SMAD3, USP18, HGF, ABCC9, SLC14A1, SAT1, MIR621, HIPK3, GMFG, PLSCR1, CSRP2, MZT1, IFIH1, TIGD2, KRT18, LCE2C, IL6, SLC7A5, STC2, ITGA11, TDRD7, SNORD41, CCND2, CASS4,
NSA2, PIK3CG, F2RL1, CSGALNACT2, ITPR3, RGS4, RGS2, LCE2B, SCN9A, PDK1, TSPAN13, FKBP7, ABCC3, CDIN1, SAMD9L, ANGPT1, ADGRG6, ANKRD13A, MT1G, SNORD114-16, SYTL2, OAS3, IL1R1, EDNRB, NR2F2,
FMN1, RRAD, RRS1, OTUB2, IL24, GPNMB, ENPP2, EPSTI1, A2M, DTX3L, PPP1R3C, GSK3B, CPEB2, SLIT2, TFPI2, TOM1L1, PLEKHH2, SLC7A11, RIGI, MR1, KDELR3, H4C8, CCDC80, ADAMTS5, PODXL,
PDE8A, PARP9, DCC, PEX12, LRP8, ARSK, ACSL4, SKIL, DCN, CADM1, DSEL, DCHS1, CCNG1, APOL6, NFIL3, EDA2R, LCE4A, SLC2A3, BCAT1, GALNT3, MBOAT1, ITGA3, RCN3, PDIA3P1, SYTL5,
TACR1, SAMD9, ZFP36, TGFB1, LYN, SERPINF1, CLASP2, ITGA8, SYT14, GALNT10, ANO1, SNORD114-2, USP44, SNORD114-17, KRT34, SGK1, PARP12, SFT2D2, RFX8, TMTC1, TBX5, LRIG1, CCDC14, IL1B, PNP,
RASGRP3, PAQR5, TBC1D2, DIXDC1, IKZF5, DACH1, WFDC21P, SRPRA, SNORD75, SCD, STK38L, BDKRB2, AAGAB, PRPS1, ARHGDIB, MTA2, SNORD114-4, RAPH1, CASP3, SSRP1, FLRT3, CNTN3, MAB21L2, SPRY4, MIR604,
EHD3, CLDN1, SPOCK1, IFI35, FMOD, TMEFF1, CD47, TAGLN, CD276, RAB3B, AK4, H4C13, NPC1, OSTF1, LDOC1, SNORA71B, SEMA7A, CIRBP, FHOD1, SANBR, UCN2, WNT16, TRPA1, ZDHHC9, TXNIP,
YWHAQ, TSPAN5, OLR1, C6orf89, PHLDA2, MIR614, CCDC117, EPAS1, DIO2, OXTR, LAPTM5, SNORA14B, STXBP1, HSPB6, LAMA2, SP100, DOCK4, IL1RAPL1, SNORD18A, MLKL, DIAPH1, POSTN, COL4A1, SNORD12C, PLTP,
TNC, BCL2A1, COLEC10, IFIT2, HES1, SLC35B4, NT5DC3, RGS9, SNORD17, COPZ2, ADGRL4, TSLIG3A, IRS1, DSP, AARS1, JUNB, TFAP2C, MX1, CXCL5, MOCS2, CASP1, POU2F2, CLSPN, MIR612, CSPG4,
TBC1D2B, PLCB3, CA12, IDS, MSH2, CSF2, CD109, PRR5L, SNORD114-26, KCNJ2, RPS5, ARHGAP31, LY96, BRCC3, MT1X, B3GNT2, CLCN3, CNOT8, GCNT4, STYK1, KLHL28, ALPK2, TMEM131, RGS17, POFUT3,
SLC2A14, CALR, HYCC1, ZNF883, SLC6A16, KRTAP1-1, DNAI3, PCYOX1, EFR3A, RPS6KA3, KPNA6, ID3, MEIS3P1, LDLR, NHLRC1, DPF3, ZCCHC2, SLC20A1, CXCL8, SGTB, RGS5, LBH, DDX60L, ERAP2, LIMK1,
PTPN3, ALDH3A2, LIPG, ATF3, SNORD99, DDIT4L, MCTP2, CUEDC1, GPCPD1, INMT, IL31, NXN, SH2B3, TTPAL, HIGD1A, DNMBP, NEMP1, DUSP6, WASF2, FAM13B, CILK1, EGFR, PSTPIP2, PRNP, SHC3,
NUP160, PGD, DAGLB, PGM5, VWA5A, SNORD114-15, AEN, NPTX1, NEDD4L, PSG2, GNG12, MIR1973, USP38, NR4A3, ARID5B, CHAC1, CDC25B, SNORA38, DOCK10, ABHD10, CDK6, GAPVD1, PRTFDC1, CYB5D1, ANKRD13C-DT,
OR10Z1, DOCK11, TRIM21, GTF2F2, WIPI2, GPR37, KIF5B, SAR1A, AVPI1, CHKA, MCAM, FRY, MACF1, CAMK1G, GBP3, NPAS2, ARL4C, TMEM45A, CLGN, RGMB, ATXN1, H4C2, MIR490, HIP1, GEM,
IFIT5, RPSAP52, ACTR10, RAB27B, DPY19L3, YIPF5, TXN, BGN, FOXD1, PDGFRB, ULBP1, SNORD50A, ADAMTSL1, FMNL3, RAD51, OR6S1, SLC39A6, MAPRE1, GTF2IRD2P1, LOC100188947, SNORD48, TEAD1, ZNF432, SLC35A5, GAB1,
FZD8, WASF3, RNU12, SPATA18, BPGM, CPNE3, MMP16, CCIN, GK, NCOR2, DHX40, LOC727896, ATP7A, SCRN3, DUSP1, ZC3HAV1, IER5L, NLRP10, NR4A1, ABCC4, SNHG32, CXCR2P1, EPHX4, PLXNA2, IL1A,
TRPC1, SNORD93, MELK, PLP2, CBL, RNF141, SMAD6, CPNE2, TRPV2, KRT19, CEP170, TGFBR2, PHLDB2, GJA1, PURB, STC1, NTF3, SNORD114-11, INTS2, FZD7, H4C4, ANKRD1, H2AX, GPR176, ITGA2
